Organism: Homo sapiens
Source: Enrichr library RNAseq Automatic GEO Signatures Human
Set type: genes differentially expressed between conditions of a GEO RNA-seq study

Up-regulated or higher (250):
ABCA7 ABCC5 ABLIM3 AC011043.1 AC019206.1 ACKR3 ADAM10 ADAT2 AFAP1L2 AHRR ALDH3A2 ANKH ANTXR2 AP000304.12 AQP3 ASB2 ATOSA ATP10D BACE1 BIN2 BIRC3 CABLES1 CALCOCO1 CALHM2 CASP1
CASP1P2 CCDC136 CCDC69 CCNG2 CCR4 CCR8 CD3G CDC25B CDC42BPB CDHR3 CEACAM4 CEP128 CEP55 CIITA CIT CLDND1 CORO2A CPNE2 CPOX CREBL2 CSF2RB CSGALNACT1 CTB-133G6.1 CTD-2207O23.3 CTNNAL1
CXCR6 CYTH3 DCP1B DIP2A DNAAF9 DNAH8 DPYSL2 E2F2 EDEM3 ENTPD1 EPB41 ERP27 EZH1 FAM111A FANK1 FBXO30 FCMR FCRL3 FIRRM FLT4 FLVCR2 GAL3ST4 GCNT4 GLCCI1 GLCE
GLIPR1 GMCL1 GOLGA2P5 GPA33 GPR55 GRK3 GS1-114I9.3 GTSF1L H2AC6 H3C6 HACD1 HACD4 HAP1 HAVCR1 HERC2P2 HERC2P3 HERC2P9 HIP1 HLA-DMA HLA-DMB HLA-DRA HMOX1 HNRNPA1P21 HPCAL4 HPSE
HS3ST3B1 HSPBAP1 ICA1 IDH1 IFFO1 IFNAR2 IGHM IKZF2 IL24 INPP5F IQGAP3 ITGAL ITGB1 KALRN KCTD7 KHDC4 KLF3 LAYN LDLRAD4 LDLRAP1 LGMN LMCD1 LPAR6 LY9 MAN1A2
MAP3K1 MARF1 MAST3 MFGE8 MICAL2 MKI67 MPHOSPH8 MS4A15 MTRF1 MXD4 MYO1F MYOF NAPEPLD NBPF15 NCF4 NF1 NIPAL2 NLRC3 NOG NQO1 NTSR1 NUSAP1 OLFM2 OR10G2 PDP1
PGBD2 PHC1 PHF19 PHLPP1 PHTF2 PKIA PKP4 PLEKHA1 PRDM10 PSME4 PTPN22 PTPRJ PYHIN1 RAB37 RAP1GAP2 RAP2A RASGRP2 RCBTB1 RCBTB2 RESF1 RGS9BP RNASEL RNF175 RP11-564A8.8 RP11-603B24.1
RRN3P1 RTKN2 RYR1 S100A4 SELP SEMA3G SEMA6C SERAC1 SGMS1 SH2D1A SH3RF2 SHTN1 SIRPB1 SIRPG SLC12A6 SLC14A1 SLC16A10 SLC1A1 SLC35D2 SLC36A1 SLC39A10 SLC46A3 SLC5A3 SLC6A6 SLFN14
SNTB2 SORL1 SPATA31C2 SPTBN1 SSH1 STAC STAM STARD9 STK38 STMN1 STX7 SUOX TAFA2 TBC1D4 THEM4 TIGIT TMEM245 TMEM63A TMT1A TOX2 TPP1 TPP2 TRAF3IP3 TRAM2 TRAV12-2
TRAV19 TRAV38-2DV8 TRAV4 TRAV9-2 TRBV19 TRBV20-1 TRBV6-5 TRBV6-6 TRIB2 TRIM16 TSHR TTC13 TTYH2 TULP4 UTS2 VPS13C VSIG1 WNT10A XYLT1 ZBTB40 ZNF234 ZNF318 ZNF532 ZNF792 ZNF831

Down-regulated or lower (250):
IGFBP4, RHOB, CD274, HERC5, MYDGF, PDZD4, MOV10, B4GALT2, SLC16A3, PTPN1, IL2, METRNL, FKBP11, NBL1, NFIL3, SIK1, RGS16, MX2, FOSL2, ALDOC, EPSTI1, SREBF1, FBXL8, CCL5, HILPDA,
GNPDA1, DHX58, SYNGR3, EIF5A, BCL3, PFKP, CLN6, GZMB, HK2, ACE, DACT1, IFI27, GPI, NIPAL4, CSF2, MX1, KCTD15, IFNG, HSF4, ADAM19, DPYSL4, RBKS, TNFSF8, ARID5A, MATCAP1,
CYB561, SDK2, ADM2, SYN1, TMEM121, PRR5L, ETV6, CD68, SECTM1, HSH2D, PGK1, TMPRSS3, SAT1, IL13, ANXA1, TAPBP, DENND5A, B4GALNT4, ALOX5, SLC25A22, CMPK2, PGAM1, SLC3A2, MAPKAPK3, TRADD,
LAMP3, MAP3K8, CNP, IRF7, ST6GALNAC1, PPFIA4, HELZ2, MFSD2A, PML, CCND3, PGM1, ENO1, YBX3, RSAD2, SHFL, TRIM25, PDIA5, ATF3, SPHK1, RBMS2, CD38, TBX21, P4HA2, SLC38A5, MAL,
BNIP3, LTA, GRB10, CXCL10, CSRNP1, BATF3, NFKB2, PLSCR1, HBEGF, CYP2J2, NPAS2, MAMLD1, IFITM2, ZBTB32, IGF2, UPP1, TYMP, CD40LG, IL4I1, KIAA1217, SOCS3, NFIX, IFITM1, AGRN, IGFBP2,
DDIT4, EHD4, ISG15, IFI35, PARP10, LDHA, NAPA, NARF, ZNF618, IFIT2, PRRX2, ENO3, GNA15, CHPF, ID2, SSTR3, LY6E, H2AC18, NDFIP2, FLOT1, RBCK1, FURIN, PLAT, TPBGL, GPC3,
WARS1, ANK3, PROSER2, UBALD2, G0S2, NOL3, GADD45G, LMO4, CMTM8, MCOLN2, LRRC3, MYADM, LAG3, OAS3, USP18, IL4R, MNMIP1, GNAO1, TNFRSF4, LGALS17A, BHLHE40, OSM, GZMA, GAPDH, NKG7,
RXRA, ZNF395, BST2, CISH, TBKBP1, PTMS, P2RX5, EPOP, KCNK15, OASL, ADD2, SMOX, TLCD3A, DERL3, RELB, DRAP1, STOM, ADGRE5, IL17F, SEMA4A, CXCL13, SLC39A8, UNC93B1, CIMAP1B, ANKRD37,
IFI44, CDT1, FES, H1-10, BCL2L14, IFIT1, IFI6, OAS2, MAPK11, IRF8, ALDOA, AK4, GADD45B, APOL1, NINJ1, RNF157, CD300A, BCL7A, ASCL2, TNFRSF8, CCR7, XBP1, CTSH, RRAS2, LGALS9,
EIF4EBP1, LIF, ATF5, PFKFB4, IFIT3, RUFY4, IL15RA, ZNF768, FJX1, IFI30, FBXO6, SYTL3, OAS1, TPI1, TRAFD1, DDX60, IL9, C19orf48P, HERC6, C3orf18, IFI44L, CES4A, SOCS1, ITPRIPL2, MATK

Gene list: Analysis Tr1 Tregs Il10Neg GSE125504 2
Study: GSE125504
